Organism: Homo sapiens
Source: Enrichr library LINCS L1000 Chem Pert
Set type: genes differentially expressed after treatment with a drug or compound
Resource: https://clue.io/

Up-regulated or higher (27):
- ACTB (actin beta)
- APAF1 (apoptotic peptidase activating factor 1)
- BCAR3 (BCAR3 adaptor protein, NSP family member)
- BTF3P11 (basic transcription factor 3 pseudogene 11)
- C5 (complement C5)
- CCL18 (C-C motif chemokine ligand 18)
- CCL25 (C-C motif chemokine ligand 25)
- CDC14A (cell division cycle 14A)
- CDH3 (cadherin 3)
- DECR2 (2,4-dienoyl-CoA reductase 2)
- FASTKD5 (FASTK mitochondrial RNA regulator 5)
- GNB5 (G protein subunit beta 5)
- GPD2 (glycerol-3-phosphate dehydrogenase 2)
- GREM2 (gremlin 2, DAN family BMP antagonist)
- GYG2 (glycogenin 2)
- HDGFL3 (HDGF like 3)
- HSPH1 (heat shock protein family H (Hsp110) member 1)
- ITGA4 (integrin subunit alpha 4)
- KRT31 (keratin 31)
- NPM1 (nucleophosmin 1)
- PARP2 (poly(ADP-ribose) polymerase 2)
- PCLAF (PCNA clamp associated factor)
- PTGDR (prostaglandin D2 receptor)
- RAB15 (RAB15, member RAS oncogene family)
- RB1 (RB transcriptional corepressor 1)
- TBC1D31 (TBC1 domain family member 31)
- WASHC3 (WASH complex subunit 3)

Down-regulated or lower (45):
- ABI2 (abl interactor 2)
- ACSBG1 (acyl-CoA synthetase bubblegum family member 1)
- ADM (adrenomedullin)
- ANKRD12 (ankyrin repeat domain 12)
- ARTN (artemin)
- ASB8 (ankyrin repeat and SOCS box containing 8)
- ASIC2 (acid sensing ion channel subunit 2)
- BNC2 (basonuclin zinc finger protein 2)
- CALM1 (calmodulin 1)
- CASP2 (caspase 2)
- CCL5 (C-C motif chemokine ligand 5)
- CD164 (CD164 molecule)
- CD81 (CD81 molecule)
- CD86 (CD86 molecule)
- CEND1 (cell cycle exit and neuronal differentiation 1)
- CEP85 (centrosomal protein 85)
- CLN3 (CLN3 lysosomal/endosomal transmembrane protein, battenin)
- CR2 (complement C3d receptor 2)
- DHDDS (dehydrodolichyl diphosphate synthase subunit)
- DHRS9 (dehydrogenase/reductase 9)
- EHMT1 (euchromatic histone lysine methyltransferase 1)
- EP300 (EP300 lysine acetyltransferase)
- ERG (ETS transcription factor ERG)
- FPGS (folylpolyglutamate synthase)
- GMDS (GDP-mannose 4,6-dehydratase)
- HAT1 (histone acetyltransferase 1)
- HUS1 (HUS1 checkpoint clamp component)
- IL16 (interleukin 16)
- IL17RC (interleukin 17 receptor C)
- IL21R (interleukin 21 receptor)
- LARP1 (La ribonucleoprotein 1, translational regulator)
- LYRM1 (LYR motif containing 1)
- NMT1 (N-myristoyltransferase 1)
- PHKG2 (phosphorylase kinase catalytic subunit gamma 2)
- PLEKHJ1 (pleckstrin homology domain containing J1)
- PMVK (phosphomevalonate kinase)
- POLB (DNA polymerase beta)
- PPIL2 (peptidylprolyl isomerase like 2)
- PRPF4 (pre-mRNA splicing tri-snRNP complex factor PRPF4)
- RAP2A (RAP2A, member of RAS oncogene family)
- TADA3 (transcriptional adaptor 3)
- TP53BP1 (tumor protein p53 binding protein 1)
- ZNF148 (zinc finger protein 148)
- ZNF839 (zinc finger protein 839)
- ZP2 (zona pellucida glycoprotein 2)

Set: CPC019 HCC515 6H-BRD-K31706415-10.0
